Gene set: HCV JFH-1_12Hour_20200238_GSE20948
Species: Homo sapiens
Database: Harmonizome dataset GEO Signatures of Differentially Expressed Genes for Viral Infections
Study: GSE20948
Link: http://www.ncbi.nlm.nih.gov/geo/query/acc.cgi?acc=GSE20948
Set type: virus perturbation
Association: gene-virus associations by differential expression of gene following viral infection
Measurement: gene expression by microarray

Increased expression (300):
TOR3A, AIMP2, WDR12, GOT1, COPS3, ASB7, ODC1, TXNIP, GADD45A, GTF2H2, EIF1, ESD, NECAP1, TARS1, SLC7A2, IDNK, CCDC51, RBM12, CTH, TRIB3, PHLDA1, TRIM39, SNHG1, XPO5, IPO11,
C1orf50, FAM171B, GABPB1, CCL20, NCALD, AJUBA, HERPUD1, SOCS2, CYP1A1, TLK1, GBA3, FAM216A, SARS1, KYNU, ATIC, PPIL3, PEX13, TSEN15, EIF2S2, EP400P1, SPRY1, CEBPB, CNBP, STC2, CEACAM1,
PLD1, RSL24D1, RAD1, LYRM2, SHMT2, RHBDD1, AKAP19, RBSN, PSAT1, RAD23B, NFKBIE, FST, FGG, NRP1, MRPS25, GUCY2C, EREG, NNMT, DDI2, INPP1, GAS2, ZC3H12C, RAB8B, MAFF, TMEM79,
CCDC86, CLEC2B, MTHFD2, LOC81691, BLTP3A, POLR3E, EMSY, PPP4R3B, LOC100288152, RBM33, ARL6, RBBP7, AREG, PELI1, ZNHIT6, WARS1, SRSF12, SPRY2, MUTYH, GTPBP10, NFIL3, SULT1C2, MYC, DUSP16, CXCL1,
RAI1, C15orf40, TOX3, SERPINE1, ZNF142, DHRS13, TMEM216, SYNE3, DCTD, CEBPG, PSMC3IP, OTUD7B, RPP40, ZNF226, TRAPPC6B, PDE3A, MYNN, WDR33, CRYBG3, GOLT1A, CHAC2, PPP4R3A, SLC7A11, NFATC3, SLC23A2,
SERINC3, CDIN1, PDF, RAD51D, ATF4, TNFRSF11B, MARS1, TRIM45, MOSPD2, PMAIP1, SRPRB, DDIT3, SAMD8, WDR48, TIMM9, TMEM45B, CLCN3, NUP35, POLR3C, SLC25A38, DPF2, WDR77, TRAF4, SLC51B, SLC22A9,
EPB41L4A, BTG1, CXCL3, DDIT4, TMEM128, MXD1, H1-0, GRIK1-AS2, STOML1, GCH1, MTMR3, MDM2, PCBP1-AS1, TMEM170A, ADGRL4, BET1, PFKM, FBXO22, ZNF410, SAAL1, CASP4, UPF2, RECQL5, TRIM56, BTF3L4,
SLC19A3, HK2, PCK2, SIRAL2, SEPHS2, LCOR, PLAU, PNMA2, LOC93622, CARD18, ANTXR2, GAPDH, OSBPL6, CCRL2, C3orf52, FOXO3, NFE2L1, ZCCHC8, CSNK1A1, RPSA, MMUT, FOXO1, SNTB1, INTS7, VNN3P,
MCM2, PID1, DLEU1, DNMT1, RDH10, PM20D2, STEAP1, PPP4R2, MEX3C, SESN2, DTX4, KLHL29, LIPT1, ZCCHC9, MTUS1, LETMD1, THADA, CXCL2, VEGFA, LOC284561, DNAJA3, BEND3, SINHCAF, DUSP1, GATAD1,
KAT6B, SEC63, RAB2B, MED8, HDAC4, ALDH6A1, ARPC5L, GRHL1, HNMT, NPAT, KLHDC2, LOC401320, MARS2, PHYHIPL, CPN1, RLIM, EPHA2, B4GALT4, SSBP2, CASK, PRSS21, PPP1R15A, MT-CO2, TYW1, PEX3,
FSAF1, NTS, NUP37, CD55, RCL1, NAA60, RAE1, PTS, SLC16A9, RPL7, ABCF2, NHLRC2, USP45, WHR1, RSRC2, SCLY, RAB28, JDP2, GMDS, CHAC1, MYLK2, ENOSF1, PTPRT, NUDCD1, TRIM10,
CCNB1IP1, ZBTB6, CCDC38, MORC2, STX16, PAK5, PET117, HAUS3, ZNF416, MMADHC, TBCC, ATF3, LMTK2, GNAI1, QRSL1, NSUN3, PPM1L, PLAG1, PDE4D, BTG3, IL17D, GDAP1, THAP9-AS1, CTDSP2, RNF111

Decreased expression (300):
TF, TDRD7, TAX1BP3, MUM1, SNHG4, RFT1, IGDCC4, SCD, STXBP6, ACOX3, DNPEP, ADGRD1, ACTB, CCDC93, CALM1, EPOR, CORO1C, PNMA3, TSC1, NRP2, IDI1, SLC1A1, ITPR2, SLC16A4, TMBIM1,
KCTD15, HARS1, NPC1, DOCK10, IFNGR2, PRRG4, MPP1, PARVA, DDB2, TMEM165, DNAJB1, PFDN1, TESC, RASSF4, PURB, NCF2, PGM2L1, CHST14, TMEM14A, EPPK1, REXO2, LOC100129361, PLXND1, MGAT2, HM13,
PGBD2, MAP3K11, TENT5B, VIM, PDE11A, ZC3HAV1, VCL, OMD, RPL23A, LINC02693, MYD88, AQP11, HSPA2, IL4, MYO1G, PDLIM1, ARF1, EXOC6, PSEN1, UCA1, CFAP68, PPHLN1, COL12A1, CSRP1, CYTH3,
RGS19, IFFO2, CACNB3, LITAF, RBBP6, JPT1, ZFHX2, DNMT3B, LINC02905, EVL, TFPI2, SLC7A6OS, DPY19L1, SP110, MYPOP, TUBB6, C19orf12, ING4, GLP1R, ABI1, RHOBTB2, CLTB, KLF7, ITGB6, DDX23,
ARHGEF18, NHLH1, ART3, TUBB4B, BTN3A3, RAB13, GSDME, MACF1, CXXC4, PARP10, VIL1, ENO3, SMYD3, ANGPTL2, ARPC5, UNC5B, PIF1, HNRNPM, ACOT7, CSRP2, RCC2, VGLL3, LYST, TMEM44, LAMA3,
UBE2Z, AP1S2, EFNA4, NODAL, CCDC80, CYB5R2, UACA, WDR1, CAP1, ING1, GPX7, HPS6, CXXC5, COMMD7, SPIRE1, C12orf42, ESYT2, TIPE1, TRADD, TPRG1L, MLANA, PLIN4, PRF1, ODAM, RNPS1,
FHL2, CTSH, ASIC1, INSIG1, ACOT9, MAPK4, IGF1R, USH1C, KRT17, TCF7L1, SYNJ2, DAZAP2, POU5F2, CYB5R3, MSRB3, PDK2, PLOD2, PRICKLE1, PLSCR3, PRSS55, MRI1, ESS2, PPP1R36, UFD1, CLN8,
FOXM1, SNX27, HSP90AA1, KRT18, NPNT, NOX4, DYNLL1, INPP5A, TRUB2, MYORG, CBFA2T2, LLGL2, FKBP1A, ZMAT3, TPM1, SACK1D, POMT1, FZD2, SBNO1, RNPEP, CADM1, DAG1, MFNG, SYNPO, KIF1C,
SLC35G1, SPPL2A, SCAF4, ATP6V1H, CAMTA1, CRISPLD2, SMAD3, SETD1B, SAP30L, CROCC, HSPA1A, SH3YL1, TMEM50A, ADD1, WASHC3, DYNLT1, P2RY2, TOM1L2, FAM85A, DAZ2, SLC39A13, PTCH1, MAP2K3, MAP4K4, CYP2R1,
MUC15, TSPY1, GAPVD1, CAMK2G, PSMD10, MPDZ, NRM, BCL2L11, FLNC, RAI14, MED11, MICAL2, PINK1, WBP1L, TTC38, FAM117B, CRYAA, CNN3, TMEM50B, TRIM47, RBKS, GEMIN6, TMCC1, THAP4, GDE1,
RPS6KC1, PDIA5, CAV3, TXNDC5, ARK2C, SLC13A3, HEXIM1, OGDH, SYT11, NPY6RP, C6orf89, ELF4, ZNF862, CX3CL1, HS6ST1, POLN, SCNM1, FRG1, RTN2, FAM81A, MELTF, GALNT2, KCNIP4, KIAA0930, CEP55,
OLFML3, CADM2, IL23A, CRAT, CTSE, ANKH, VAMP8, DPYSL3, CDH2, SLC35E1, RIOX1, CDKN3, ETS2, PDXK, DGKE, PRMT8, SNF8, CNN1, TIMP2, CXCR4, CD2BP2, PSMG2, CHAD, EHMT2, HAO2
